CPC007 A375 6H-BRD-K18761689-10.0
Homo sapiens, Enrichr library LINCS L1000 Chem Pert

Set type: genes differentially expressed after treatment with a drug or compound
Resource: https://clue.io/

Up-regulated or higher (47):
COPS8, MACROH2A1, TG, SLC11A2, CALU, CDC14B, ANXA2P2, EPHX2, BAHCC1, ANAPC5, KCNH6, TALDO1, ADCK2, MYBL2, HTR5A, DOCK9, DDX19A, NR0B1, DR1, MTERF3, CLINT1, ITSN2, C6orf62, CAST, NOX4,
GABRB3, CALCRL, NPAT, PLA2G15, CSHL1, TCP10L3, ETF1, NPM1, ATP2B1, CDKN1C, ZDHHC11, FERMT2, ANK2, CTBP2, AGTR1, NRG1, IER3, IL17RC, MKNK1, AGTR2, CNPY3, PUM2

Down-regulated or lower (50):
- ABCC5 (ATP binding cassette subfamily C member 5)
- ADSL (adenylosuccinate lyase)
- AIMP2 (aminoacyl tRNA synthetase complex interacting multifunctional protein 2)
- AP1S1 (adaptor related protein complex 1 subunit sigma 1)
- ARL4C (ARF like GTPase 4C)
- ASGR1 (asialoglycoprotein receptor 1)
- BID (BH3 interacting domain death agonist)
- BMP1 (bone morphogenetic protein 1)
- BTD (biotinidase)
- C2orf68 (chromosome 2 open reading frame 68)
- CALHM2 (calcium homeostasis modulator family member 2)
- CAPZB (capping actin protein of muscle Z-line subunit beta)
- CDC40 (cell division cycle 40)
- CHP2 (calcineurin like EF-hand protein 2)
- COL4A3 (collagen type IV alpha 3 chain)
- COQ8A (coenzyme Q8A)
- CORO1A (coronin 1A)
- DENR (density regulated re-initiation and release factor)
- DSG2 (desmoglein 2)
- EHBP1 (EH domain binding protein 1)
- EIF1AX (eukaryotic translation initiation factor 1A X-linked)
- EPS8L2 (EPS8 signaling adaptor L2)
- FADS3 (fatty acid desaturase 3)
- FAT1 (FAT atypical cadherin 1)
- FGFR3 (fibroblast growth factor receptor 3)
- FIRRM (FIGNL1 interacting regulator of recombination and mitosis)
- FSD1 (fibronectin type III and SPRY domain containing 1)
- GRB10 (growth factor receptor bound protein 10)
- ICAM1 (intercellular adhesion molecule 1)
- KANSL1L (KAT8 regulatory NSL complex subunit 1 like)
- KEAP1 (kelch like ECH associated protein 1)
- KIF14 (kinesin family member 14)
- KLF3-AS1 (KLF3 antisense RNA 1)
- KYAT3 (kynurenine aminotransferase 3)
- MAP3K4 (mitogen-activated protein kinase kinase kinase 4)
- MMP2 (matrix metallopeptidase 2)
- NALF2 (NALCN channel auxiliary factor 2)
- NIPSNAP1 (nipsnap homolog 1)
- NPRL3 (NPR3 like, GATOR1 complex subunit)
- NREP (neuronal regeneration related protein)
- PHGDH (phosphoglycerate dehydrogenase)
- POLE2 (DNA polymerase epsilon 2, accessory subunit)
- RELB (RELB proto-oncogene, NF-kB subunit)
- ST7 (suppression of tumorigenicity 7)
- TARBP1 (tRNA guanosine 2 -O-methyltransferase TARBP1)
- TMCO1 (transmembrane and coiled-coil domains 1)
- TRPM3 (transient receptor potential cation channel subfamily M member 3)
- TUBB6 (tubulin beta 6 class V)
- UBE2L6 (ubiquitin conjugating enzyme E2 L6)
- ZNF821 (zinc finger protein 821)
